Organism: Homo sapiens
Source: BioGRID ORCS
Library: ICR (Immune Checkpoint Inhibitor) Targeted Library (CRISPRn, knockout, Cas9)
Format: Pool, positive selection
Genes scored: 248
Analysis: MaGeCK
Hit criterion: Score.2 (p-Value) < 0.05
Study: Frangieh CJ (2021), PMID 33649592

Hits (24):
- STAT1 (signal transducer and activator of transcription 1): MaGeCK Score 8.34e-08
- JAK1 (Janus kinase 1): MaGeCK Score 0.000356
- CD58 (CD58 molecule): MaGeCK Score 0.000367
- HLA-A (major histocompatibility complex, class I, A): MaGeCK Score 0.0013
- JAK2 (Janus kinase 2): MaGeCK Score 0.00133
- LINC00518 (long independently transcribed non-coding RNA 518): MaGeCK Score 0.00148
- CDK6 (cyclin dependent kinase 6): MaGeCK Score 0.002
- IFNGR2 (interferon gamma receptor 2): MaGeCK Score 0.00241
- PUF60 (poly(U) binding splicing factor 60): MaGeCK Score 0.00302
- IFNGR1 (interferon gamma receptor 1): MaGeCK Score 0.00365
- CXCR4 (C-X-C motif chemokine receptor 4): MaGeCK Score 0.00663
- RPSA (ribosomal protein SA): MaGeCK Score 0.00684
- TUBB (tubulin beta class I): MaGeCK Score 0.011
- ST6GALNAC2 (ST6 N-acetylgalactosaminide alpha-2,6-sialyltransferase 2): MaGeCK Score 0.0113
- PPA1 (inorganic pyrophosphatase 1): MaGeCK Score 0.0143
- B2M (beta-2-microglobulin): MaGeCK Score 0.015
- PTMA (prothymosin alpha): MaGeCK Score 0.0166
- CD274 (CD274 molecule): MaGeCK Score 0.0167
- SNRPE (small nuclear ribonucleoprotein polypeptide E): MaGeCK Score 0.017
- TYR (tyrosinase): MaGeCK Score 0.0196
- DNAJC9 (DnaJ heat shock protein family (Hsp40) member C9): MaGeCK Score 0.021
- FGFR1 (fibroblast growth factor receptor 1): MaGeCK Score 0.0244
- CDKN2B (cyclin dependent kinase inhibitor 2B): MaGeCK Score 0.0258
- EVA1A (eva-1 homolog A, regulator of programmed cell death): MaGeCK Score 0.0265

Screen: Tumor cell response to immune checkpoint blockade in primary melanoma cell line, TIL (Tumor Infiltrating Lymphocyte) co-culture 2 Ratio of effector cells/target cells
Hit genes are those whose KO results in increased proliferation in the presence of co-cultured T-cells as compared to cells treated with IFNg. Perturbation of the gene confers immune evasion.
Cells: primary melanoma cell line (Melanoma Cell Line)
Setup: T cell exposure, 17 Days, TIL (Tumor Infiltrating Lymphocyte) co-culture 2 Ratio of effector cells/target cells
Phenotype: cell proliferation
